CTSW
Homo sapiens, Harmonizome dataset LINCS L1000 CMAP CRISPR Knockout Consensus Signatures

cathepsin W. The protein encoded by this gene, a member of the peptidase C1 family, is a cysteine proteinase that may have a specific function in the mechanism or regulation of T-cell cytolytic activity. The encoded protein is found associated with the membrane inside the endoplasmic reticulum of natural killer and cytotoxic T-cells. Expression of this gene is up-regulated by interleukin-2. [provided by RefSeq, Jul 2008] (NCBI Entrez Gene Database, 1521)

Link: https://ncbi.nlm.nih.gov/gene/1521
Set type: gene perturbation
Association: gene-gene associations by differential expression of gene A following perturbation of gene B
Measurement: gene expression by L1000 assay

Increased expression (250):
BMP4, JCHAIN, RRS1, CDCA4, TMEM158, EIF5A, DNAJA3, MT1E, CXCL12, APOBEC3B, ZNF91, RTN2, RPA3, EREG, LOXL2, MT1G, PCP4, CXCL14, F2R, PLPBP, HTRA1, LGALS13, MT1X, MT1HL1, CXCL13,
RNF167, SLC26A3, GGH, SDC1, ANXA6, MT1F, IFITM1, S100A7, CRABP1, ADAM19, FST, IKZF1, DNASE1L3, OLFM4, ALCAM, IL7R, POLR2I, NCAM1, MT1H, PDLIM7, CD48, SLC5A6, XPNPEP1, TXLNA, POU2AF1,
SRPX, ALDOA, UGT2B17, PADI2, CD27, MS4A1, GUSBP3, KRT5, ZG16, FABP1, CNN3, IFITM3, PPP3CB, SPOCK1, TGFB1, SMC6, H1-0, ADORA2B, ICAM3, SUPV3L1, TMEM50B, IFITM2, PRKCA, GLS, CRELD2,
ARHGEF9, ERLIN2, PHB2, ETFB, RIPOR2, TNNT1, SORBS3, ADGRE1, TTC3, NDRG3, ABHD14A, LITAF, GPI, ZNF395, RCAN1, ENO2, NR2F1, NIBAN1, NPC2, EVI2A, ZDHHC4, MS4A12, VCAM1, TIMM22, SIX3,
MDFIC, PKM, BST2, MT2A, LAGE3, SIRT3, MAT2B, EIF3I, ACTN1, FSD1, CNN2, MSL1, PPIF, APOBEC3G, EIF4EBP1, LTF, SPCS3, ITGA8, GNG7, EFNB3, STAT3, CPA4, MRPS27, ZCCHC24, NXPE4,
CD36, BIRC5, CYBRD1, LY96, CRK, ACAT2, HGH1, SV2A, KLRB1, MYBL1, ACOT9, KDELR2, IDH2, PIH1D1, CD74, CREB3L2, ERCC1, SPCS1, CCNE1, RCN2, ACSL4, PHC2, FEZ1, PDE8B, NCKIPSD,
ATRAID, PDIA3, KRT23, MRPL17, DENND2B, GPR171, SPARC, IL24, MCTP1, IFRD2, BTBD1, FCER1A, AXL, PRKACB, GINS4, PYGB, ARHGAP15, MEF2C, UQCRFS1, PRMT1, TCL1A, CAD, PIGR, MANF, FAM162A,
TNFRSF17, PACSIN2, RNF144A, COL11A1, ARMCX2, HSPB1, LAMP5, HS2ST1, SPHK1, KRT20, ERAP2, TPD52, SOCS2, SLC25A24, LYRM4, PLAT, LSS, SLC25A15, NREP, GATD3, LRRC17, MARCKSL1, CNP, ECI2, ZNF232,
PRIM1, DLX2, FLCN, SLC26A2, BRCA1, SUCLG2, BMI1, SLC39A14, H1-10, ATP6V0E2, CDC20, TSPOAP1, SLC6A8, ITK, LMNB1, VIPR1, PRSS8, TMED9, MXI1, ACTR3, FBXO11, CADM1, BACE2, CHKB, CLCA1,
STX8, MYBL2, PHLDA1, TSNAX, SYT11, CCR7, PDLIM2, FUT8, ASB13, C1RL, SPAG4, FSCN1, PDCD4, SLC25A11, HMMR, HDDC2, SURF1, CEACAM8, TOR1AIP1, DCUN1D4, FBXO5, NETO2, WTAP, APLP1, SELL

Decreased expression (250):
HSPA1A, NUDT9, SSBP2, TCIM, MAP7, SLC1A1, EPCAM, SCGB1D2, CEACAM6, RGCC, RAMP1, PODXL, IFI27, NFATC3, HOPX, SLC39A6, ASRGL1, CHAC1, MECOM, SERPINA1, MAFB, CYP4B1, AKR1C2, PTK2, CDH1,
RGS5, HSPB8, MEIS1, MAST4, PSMD4, TACSTD2, ESRP1, CD55, SLC7A7, FZD5, SCGB2A1, MUC16, TFF3, IRS2, PTPN13, YBX3, TXN, TFPI2, TGM2, PCSK5, FIS1, ADGRF5, AKR1C1, CDH5, LGR4,
GAREM1, FLRT3, ALDH1A1, ABCC4, ADO, STC1, DOCK9, MSLN, CYP1B1, PERP, RBM47, MMP1, TMPRSS4, RAB25, TFRC, CLDN10, PTN, SH3YL1, UPK1B, ABLIM1, C3, AGR2, AGTR1, PDZK1, XPO7,
KRT19, HGD, SERPINB4, APOLD1, FRMD4B, RET, ITM2A, EGR2, AQP3, SPRED2, SCNN1A, AKR1C3, MYRF, FBP1, S100A11, JAK1, MMP10, SPON2, DNAJA1, ANO1, ANOS1, CPD, VEGFA, PLAAT3, MUC5B,
DAPK1, APLP2, HSPA6, CACNA1D, CP, PLLP, IRS1, MTUS1, NT5E, SNX13, HSPA4L, LDB2, ZNF532, SLC34A2, ALDH1A2, SLPI, CYB5A, ATP6V1C1, SCGB2A2, CD99, ME1, GALNT7, CTSZ, MGLL, ADAM10,
PSMD11, PIR, PCDH17, TSPYL5, DUSP10, VLDLR, ECPAS, FILIP1L, EGR1, NEAT1, ABCG2, EMX2, MPPED2, GABARAPL1, TSPAN1, EMC2, CTSL, THSD7A, BRD2, AMACR, CARMIL1, ASS1, HMGCS1, IER5, SERINC5,
RAPGEF5, SOX17, SH3BP4, FA2H, RAB40B, FABP5, TDRD7, PLCB1, SLC39A8, HNRNPDL, ABCG1, SERPINB3, PNN, TNFAIP2, XIC, DEFB1, OFD1, ST14, FGB, DDAH1, PER2, AFF1, TEX10, ARID1A, CD81,
CAV2, VWF, CKS2, PALMD, C1orf56, ALDH7A1, BTF3P11, ZDHHC11, MPDZ, CYB5R2, TJP2, PICALM, MAOA, ADGRG2, SPINK2, TSPAN8, CX3CL1, EPB41L3, TIPARP, GFOD1, THBS4, LY6E, CDS1, SYBU, BHLHE41,
AMIGO2, ACSL1, SIDT2, LYN, PELI1, ADAM28, KLF4, KLK11, NBPF10, AGAP1, ZC3HAV1, KDM6A, SPRY1, SLC6A14, MPZL2, CCT3, MTMR3, SFTPB, LRRFIP1, MYH11, PPFIA1, COL15A1, CLDN5, FN1, CD14,
TMEM100, LIMCH1, OLR1, MATN2, BAG1, GLA, ASAP2, OAS3, TNS1, RBMS1, INPP4B, STS, OSR2, AZIN1, EGFL6, S100A14, NCOA6, GULP1, AOPEP, MYOF, MET, TM4SF1, STEAP1, SLC1A3, LOC105375355
